Organism: Homo sapiens
Source: Enrichr library LINCS L1000 Chem Pert Consensus Sigs
Set type: genes differentially expressed after treatment with a drug or compound
Resource: https://maayanlab.cloud/sigcom-lincs/#/Download

Up-regulated or higher (244):
A2M, ABCB1, ABLIM1, ACKR3, ADD3, AIF1, AK4, ANO10, AOC1, APOBEC3G, AQP1, ARAP2, ARID5B, ARPP19, ASPA, ATP5MC3, ATP8A1, B3GNT2, BAALC, BAMBI, BARD1, BBOX1, BCL11B, BCL2A1, CALB1,
CAMK2N1, CARMIL1, CCN3, CCNA2, CD300A, CD34, CD52, CD59, CD69, CD9, CDH2, CHCHD7, CHEK1, CHI3L2, CHL1, CKS2, CLCA1, CLDN10, CLEC2B, CLTB, COL1A2, COX5B, COX6B1, COX7B, CPQ,
CRYAB, CST7, CTSC, CXCL12, CXCL13, CXCL14, CXCL8, CYCS, DDHD2, DHRS11, DLK1, DOK5, EFNB2, EGR3, ENC1, ENY2, EPHA4, FABP1, FABP7, FAM107A, FAM162A, FAR2, FBXO11, FCGBP, FERMT1,
FGFBP1, FGFR4, FOLR2, FSCN1, GABRA2, GALNT3, GCA, GFOD1, GINS2, GIPC2, GJA1, GLDC, GOLT1B, GPER1, GPI, GPM6B, GSTO1, GUCY1B1, HAT1, HDAC9, HEPH, HIGD1A, HOMER1, HOPX, HPGD,
HSPA2, HSPA8, HTRA1, ID4, IFITM1, IFT25, IGFBP5, IL17RB, IQGAP2, ITGAE, ITM2A, ITM2C, JPT1, KHDRBS3, KLF7, KLK10, KLK6, KRT1, KRT16, KRT20, KRT6A, LAGE3, LCK, LDB2, LGALS3,
LIPT1, LMO3, LMO4, LPAR6, LSM1, LSM5, LUZP1, MAFB, MAL, MARCKSL1, MATN2, MED18, MEF2C, METTL5, MFHAS1, MGP, MKNK1, MMD, MMP10, MMP12, MREG, MRPL15, MRPS16, MRTFB, MS4A4A,
MT1F, MYLK, NCALD, NDN, NDUFB2, NDUFB3, NHERF1, NME5, NPTX1, NRN1, NSL1, OPTN, PCK1, PDZK1IP1, PECR, PEG3, PFKFB3, PGAM1, PGK1, PHACTR1, PI3, PIGP, PLK1, PLP1, PLPBP,
PLS3, PLSCR1, PLSCR4, PMP2, PNMA1, PNMA2, POLE2, POLR2K, PPIF, PPP2R2B, PRKCB, PRKCQ, PROM1, PRR5L, PTDSS1, PTPRN2, PUF60, QKI, QTMAN, RAD54B, RAP2A, RBP1, RGS4, RNASE1, RPP40,
S100A7, S100B, SAMSN1, SAP30, SATB2, SCG5, SCRG1, SELENOP, SELENOW, SKP1, SLC26A3, SLC2A1, SLC39A4, SLIRP, SMS, SNRNP25, SOSTDC1, SOX9, SPARCL1, SPRR1B, SRPX2, SST, SYT11, TCEAL9, TCF21,
TF, TMEM14A, TOX, TPBG, TPGS2, TRPS1, TSPAN7, TUBA4A, TUBB2A, TUBB2B, TXNDC9, TYRP1, UGCG, UQCRH, VCAM1, VRK1, WIF1, ZIC1, ZNF706

Down-regulated or lower (242):
ABCG1, ACSL1, ADGRG6, ADH1B, ADIPOR2, AEBP1, AGR2, AGTR1, AHCYL1, AKR1B1, ALCAM, AMIGO2, APOD, ARG2, ARNT2, ASNS, ATF4, ATP2A3, AXL, AZU1, BASP1, BTBD3, C4BPA, CBS, CD4,
CD40, CD55, CDC25B, CDK19, CEBPA, CEBPB, CES1, CFD, CHAC1, CKAP4, CKM, CLGN, COL10A1, COL16A1, COL9A2, COQ8A, CRISP3, CSDE1, CSTA, CTBP2, CTH, CTSA, CXCL9, CYP1B1, DDAH1,
DDIT4, DEGS1, DENND5A, DES, DGKD, DIPK1A, DNAJC12, DNM1L, DPYSL3, DRAM1, DUSP1, E2F2, EDEM1, EEF1A2, EIF4G3, ELN, ENAH, ENTPD4, EPHA3, EPS8, ERBB2, FABP6, FAM50A, FBLN1, FBP1,
FGD6, FGG, FHL2, FIS1, FKBP4, FOXN3, FRY, FUT1, FZD2, GADD45A, GDF15, GNAS, GNE, GREM1, GUSB, HMOX1, HNRNPA1, HOXB2, HPN, HSPA4, HSPA9, HSPB8, IDH1, IFT57, IGF2BP3,
IGF2R, IGFBP1, IGFBP6, IKZF1, INHBA, INHBE, INPP4B, IRS2, JCHAIN, KANK1, KCNS3, KLHDC2, KLHL41, KRT15, KRT18, KRT7, LTBR, LXN, MAGEA4, MAGEB2, MAMLD1, MAOA, MAP3K5, MAP7, MB,
MBOAT7, MBTPS1, MEST, MET, MICAL1, MLPH, MN1, MSMB, MTCL1, MTHFD2, MTMR1, MYH9, MYO1B, MYOF, NADK, NBPF10, NOTCH2, NOTCH2NLA, NPC1, NR4A2, NT5E, NUPR1, NVL, NXN, OS9,
OSR2, P3H2, PACSIN2, PCK2, PCMTD2, PDE4DIP, PDGFC, PDLIM3, PDLIM5, PHGDH, PIAS3, PLA2G4A, PLXNB2, PLXND1, PMM2, PON3, PRPF8, PRSS8, PSAT1, PSCA, PXDN, PXN, PYGL, RERE, RGCC,
RNH1, RPS4Y1, RRAD, RRBP1, RTN2, SCGB1A1, SCGB1D2, SCGB2A1, SCGB2A2, SCUBE2, SDC1, SEC23B, SEL1L3, SEMA3C, SFTPB, SGK1, SH3BP4, SHMT2, SIK1, SLC16A6, SLC25A14, SLC38A2, SLC3A2, SLC7A11, SLC7A5,
SLCO4A1, SPOCK1, SQSTM1, SRPX, STAT1, STC1, STC2, STEAP3, SUN1, TACC2, TALDO1, TAOK3, TBC1D9, TES, TFAP2C, TFPI2, TGFBI, TGM2, TIMP1, TLR4, TM9SF3, TMEM123, TMEM255A, TNNI2, TPPP3,
TPSAB1, TPSB2, TRIB3, TSC22D3, TSPAN4, TTN, TXNRD1, USP13, USP3, USP47, VLDLR, WDR26, WDR45, XPC, YBX3, ZEB1, ZNF638

Set: NF-449
